Organism: Homo sapiens
Source: Harmonizome dataset Tahoe Therapeutics Tahoe 100M Perturbation Atlas
Set type: drug perturbation
Association: gene-drug perturbation associations by differential expression of gene following drug perturbation
Measurement: gene expression by RNA-seq

Increased expression (100):
FTH1, HSP90AA1, HSP90AB1, HSP90B1, EEF2, MYH9, NPM1, FTL, VEGFA, IGFBP3, DSPP, ZSWIM6, MSN, SAMD4A, PCBP2, RPS3, APLP2, BRD2, CTSB, HNRNPA1, PRRC2C, RPS12, ARRDC3, PABPC1, HSPA8,
EEF1A1, PPP1R15A, TPM3, TMSB4X, RACK1, RPL3, RPL37A, PLEC, HIVEP2, HNRNPDL, GOLGB1, MX1, EXT1, MYL6, CANX, RPS2, EIF4G2, RPS17, ABTB2, HNRNPC, TMF1, DNAJC5, SON, YBX1, EIF5,
STAT1, GLS2, AHNAK2, PGBD5, BHLHE40, SFTPA2, EEF1G, AKAP13, TXNIP, EIF4B, ATF4, ARIH1, RPL12, PLOD2, TJP1, SPSB1, RPS6, SRRM2, RPS18, SPTAN1, ADM, INTS6, HNRNPH1, RPLP2, EIF1,
GPX4, HDGF, DUSP10, LAMB3, RPL23, FLNA, ENO1, RPS27, RPS3A, RPS19, RPS14, CTBP2, RPL37, MCL1, BAZ1A, RNF213, RPS27A, RB1CC1, YWHAG, NFE2L1, ERRFI1, SFPQ, EIF4G1, DYNC1H1, MACF1

Decreased expression (100):
- GAPDH (glyceraldehyde-3-phosphate dehydrogenase)
- FN1 (fibronectin 1)
- ERO1A (endoplasmic reticulum oxidoreductase 1 alpha)
- NPEPPS (aminopeptidase puromycin sensitive)
- ASPH (aspartate beta-hydroxylase)
- ACTG1 (actin gamma 1)
- FNDC3B (fibronectin type III domain containing 3B)
- CD2AP (CD2 associated protein)
- TM4SF1 (transmembrane 4 L six family member 1)
- S100A6 (S100 calcium binding protein A6)
- MARCHF6 (membrane associated ring-CH-type finger 6)
- HSPA5 (heat shock protein family A (Hsp70) member 5)
- MBOAT2 (membrane bound glycerophospholipid O-acyltransferase 2)
- ITGA2 (integrin subunit alpha 2)
- HIF1A (hypoxia inducible factor 1 subunit alpha)
- S100A10 (S100 calcium binding protein A10)
- TMEM123 (transmembrane protein 123)
- CCND1 (cyclin D1)
- TPT1 (tumor protein, translationally-controlled 1)
- TMEM263 (transmembrane protein 263)
- GNAS (GNAS complex locus)
- SMURF2 (SMAD specific E3 ubiquitin protein ligase 2)
- NAMPT (nicotinamide phosphoribosyltransferase)
- ITCH (itchy E3 ubiquitin protein ligase)
- KMT2E (lysine methyltransferase 2E (inactive))
- RAD21 (RAD21 cohesin complex component)
- HMGA1 (high mobility group AT-hook 1)
- LPP (LIM domain containing preferred translocation partner in lipoma)
- PTK2 (protein tyrosine kinase 2)
- RAB1A (RAB1A, member RAS oncogene family)
- FAM3C (FAM3 metabolism regulating signaling molecule C)
- TFG (trafficking from ER to golgi regulator)
- FUT8 (fucosyltransferase 8)
- UBA6 (ubiquitin like modifier activating enzyme 6)
- ARHGAP29 (Rho GTPase activating protein 29)
- F3 (coagulation factor III, tissue factor)
- TMSB10 (thymosin beta 10)
- OSBPL3 (oxysterol binding protein like 3)
- CDK17 (cyclin dependent kinase 17)
- ADAM9 (ADAM metallopeptidase domain 9)
- PGK1 (phosphoglycerate kinase 1)
- TSC22D2 (TSC22 domain family member 2)
- LMO7 (LIM domain 7)
- PLAU (plasminogen activator, urokinase)
- FAM162A (family with sequence similarity 162 member A)
- PRRC1 (proline rich coiled-coil 1)
- KDM5B (lysine demethylase 5B)
- ZFAND3 (zinc finger AN1-type containing 3)
- RPL34 (ribosomal protein L34)
- USP3 (ubiquitin specific peptidase 3)
- MAP4K5 (mitogen-activated protein kinase kinase kinase kinase 5)
- RBPJ (recombination signal binding protein for immunoglobulin kappa J region)
- STRN3 (striatin 3)
- RPS24 (ribosomal protein S24)
- GNB1 (G protein subunit beta 1)
- SCD (stearoyl-CoA desaturase)
- AP3B1 (adaptor related protein complex 3 subunit beta 1)
- ARID4B (AT-rich interaction domain 4B)
- CDC73 (cell division cycle 73)
- G2E3 (G2/M-phase specific E3 ubiquitin protein ligase)
- CNOT2 (CCR4-NOT transcription complex subunit 2)
- TPM4 (tropomyosin 4)
- ZNF292 (zinc finger protein 292)
- DCBLD2 (discoidin, CUB and LCCL domain containing 2)
- RLF (RLF zinc finger)
- ARF1 (ARF GTPase 1)
- DEK (DEK proto-oncogene)
- NDFIP1 (Nedd4 family interacting protein 1)
- ZFAND6 (zinc finger AN1-type containing 6)
- SEMA3A (semaphorin 3A)
- CAPN2 (calpain 2)
- TRIO (trio Rho guanine nucleotide exchange factor)
- DYRK1A (dual specificity tyrosine phosphorylation regulated kinase 1A)
- SDC4 (syndecan 4)
- PJA2 (praja ring finger ubiquitin ligase 2)
- SLC38A1 (solute carrier family 38 member 1)
- ANXA2 (annexin A2)
- SLC5A3 (solute carrier family 5 member 3)
- MXD1 (MAX dimerization protein 1)
- CAPZA1 (capping actin protein of muscle Z-line subunit alpha 1)
- PTPN12 (protein tyrosine phosphatase non-receptor type 12)
- GARS1 (glycyl-tRNA synthetase 1)
- LY6E (lymphocyte antigen 6 family member E)
- KPNB1 (karyopherin subunit beta 1)
- SLMAP (sarcolemma associated protein)
- GRB10 (growth factor receptor bound protein 10)
- PARD3 (par-3 family cell polarity regulator)
- DHX15 (DEAH-box helicase 15)
- CCNI (cyclin I)
- DSG2 (desmoglein 2)
- MORF4L1 (mortality factor 4 like 1)
- GNA13 (G protein subunit alpha 13)
- QKI (QKI, KH domain containing RNA binding)
- VEZT (vezatin, adherens junctions transmembrane protein)
- CTSD (cathepsin D)
- LAMC2 (laminin subunit gamma 2)
- UBE2H (ubiquitin conjugating enzyme E2 H)
- RHEB (Ras homolog, mTORC1 binding)
- RBMS3 (RNA binding motif single stranded interacting protein 3)
- TANC2 (tetratricopeptide repeat, ankyrin repeat and coiled-coil containing 2)

Gene set: Fluvoxamine (maleate)_NCI-H2347
Fluvoxamine (maleate) perturbation in NCI-H2347 cell line (Tahoe Therapeutics)
